Organism: Homo sapiens
Source: Enrichr library LINCS L1000 Chem Pert
Set type: genes differentially expressed after treatment with a drug or compound
Resource: https://clue.io/

Up-regulated or higher (97):
- ACSL3 (acyl-CoA synthetase long chain family member 3)
- F2RL1 (F2R like trypsin receptor 1)
- DDIT4 (DNA damage inducible transcript 4)
- SFTPC (surfactant protein C)
- MKRN1 (makorin ring finger protein 1)
- LAMP2 (lysosome associated membrane protein 2)
- H2AC6 (H2A clustered histone 6)
- CD59 (CD59 molecule (CD59 blood group))
- MYO6 (myosin VI)
- KLF9 (KLF transcription factor 9)
- TXNIP (thioredoxin interacting protein)
- MID1 (midline 1)
- TFPI2 (tissue factor pathway inhibitor 2)
- TJP2 (tight junction protein 2)
- SNHG32 (small nucleolar RNA host gene 32)
- SCARB2 (scavenger receptor class B member 2)
- PIK3IP1 (phosphoinositide-3-kinase interacting protein 1)
- PSAP (prosaposin)
- FHL1 (four and a half LIM domains 1)
- CPM (carboxypeptidase M)
- NEBL (nebulette)
- TFPI (tissue factor pathway inhibitor)
- YPEL5 (yippee like 5)
- H2BC12L (H2B clustered histone 12 like)
- STON1 (stonin 1)
- IL1R1 (interleukin 1 receptor type 1)
- SPINK2 (serine peptidase inhibitor Kazal type 2)
- MT1H (metallothionein 1H)
- CIRBP (cold inducible RNA binding protein)
- WLS (Wnt ligand secretion mediator)
- GABARAPL1 (GABA type A receptor associated protein like 1)
- MBOAT7 (membrane bound acylglycerophosphatidylinositol O-acyltransferase MBOAT7)
- SCGB1D2 (secretoglobin family 1D member 2)
- FTH1 (ferritin heavy chain 1)
- MANSC1 (MANSC domain containing 1)
- NBPF10 (NBPF member 10)
- TGFBR3 (transforming growth factor beta receptor 3)
- CAVIN2 (caveolae associated protein 2)
- CAV1 (caveolin 1)
- VIM (vimentin)
- ADAMTS1 (ADAM metallopeptidase with thrombospondin type 1 motif 1)
- VWF (von Willebrand factor)
- CXADR (CXADR cell adhesion molecule)
- EPAS1 (endothelial PAS domain protein 1)
- PPIC (peptidylprolyl isomerase C)
- SQSTM1 (sequestosome 1)
- ELOVL5 (ELOVL fatty acid elongase 5)
- RPL37A (ribosomal protein L37a)
- COLEC12 (collectin subfamily member 12)
- AQP3 (aquaporin 3 (Gill blood group))
- TTC3 (tetratricopeptide repeat domain 3)
- BNIP3L (BCL2 interacting protein 3 like)
- VDAC1 (voltage dependent anion channel 1)
- RHOB (ras homolog family member B)
- CCNG2 (cyclin G2)
- PERP (p53 apoptosis effector related to PMP22)
- MT1X (metallothionein 1X)
- APLP2 (amyloid beta precursor like protein 2)
- WIPI1 (WD repeat domain, phosphoinositide interacting 1)
- CELSR1 (cadherin EGF LAG seven-pass G-type receptor 1)
- H2BC4 (H2B clustered histone 4)
- SC5D (sterol-C5-desaturase)
- SCUBE2 (signal peptide, CUB domain and EGF like domain containing 2)
- RPS5 (ribosomal protein S5)
- GATA3 (GATA binding protein 3)
- SELENOP (selenoprotein P)
- SCGB2A2 (secretoglobin family 2A member 2)
- ANXA1 (annexin A1)
- ITGAV (integrin subunit alpha V)
- NEU1 (neuraminidase 1)
- SMAD3 (SMAD family member 3)
- PECAM1 (platelet and endothelial cell adhesion molecule 1)
- GMPR (guanosine monophosphate reductase)
- FN1 (fibronectin 1)
- CAMK2N1 (calcium/calmodulin dependent protein kinase II inhibitor 1)
- APOLD1 (apolipoprotein L domain containing 1)
- SLC38A1 (solute carrier family 38 member 1)
- TSC22D3 (TSC22 domain family member 3)
- TPP1 (tripeptidyl peptidase 1)
- SRPX (sushi repeat containing protein X-linked)
- EVL (Enah/Vasp-like)
- RGS5 (regulator of G protein signaling 5)
- FDFT1 (farnesyl-diphosphate farnesyltransferase 1)
- SCD (stearoyl-CoA desaturase)
- APPBP2 (amyloid beta precursor protein binding protein 2)
- CD9 (CD9 molecule)
- SQLE (squalene epoxidase)
- IGF2BP3 (insulin like growth factor 2 mRNA binding protein 3)
- SHTN1 (shootin 1)
- H1-2 (H1.2 linker histone, cluster member)
- SDC4 (syndecan 4)
- MAGEA3 (MAGE family member A3)
- HMGCS1 (3-hydroxy-3-methylglutaryl-CoA synthase 1)
- WSB1 (WD repeat and SOCS box containing 1)
- SGK1 (serum/glucocorticoid regulated kinase 1)
- SAT1 (spermidine/spermine N1-acetyltransferase 1)
- ENPP4 (ectonucleotide pyrophosphatase/phosphodiesterase 4)

Down-regulated or lower (44):
- TSPAN8 (tetraspanin 8)
- PSMC6 (proteasome 26S subunit, ATPase 6)
- CDC20 (cell division cycle 20)
- TNFAIP6 (TNF alpha induced protein 6)
- CHORDC1 (cysteine and histidine rich domain containing 1)
- S100P (S100 calcium binding protein P)
- PROM1 (prominin 1)
- MMP8 (matrix metallopeptidase 8)
- GCH1 (GTP cyclohydrolase 1)
- SLC7A5 (solute carrier family 7 member 5)
- P2RX5 (purinergic receptor P2X 5)
- EREG (epiregulin)
- GALNT3 (polypeptide N-acetylgalactosaminyltransferase 3)
- HPGD (15-hydroxyprostaglandin dehydrogenase)
- ISL1 (ISL LIM homeobox 1)
- PDLIM1 (PDZ and LIM domain 1)
- CD200 (CD200 molecule)
- HIRA (histone cell cycle regulator)
- MNDA (myeloid cell nuclear differentiation antigen)
- ZDHHC6 (zDHHC palmitoyltransferase 6)
- SMAD7 (SMAD family member 7)
- S100A6 (S100 calcium binding protein A6)
- POLE2 (DNA polymerase epsilon 2, accessory subunit)
- DACT1 (dishevelled binding antagonist of beta catenin 1)
- LTF (lactotransferrin)
- ITM2A (integral membrane protein 2A)
- RGS4 (regulator of G protein signaling 4)
- MPO (myeloperoxidase)
- S100A9 (S100 calcium binding protein A9)
- COMP (cartilage oligomeric matrix protein)
- MS4A3 (membrane spanning 4-domains A3)
- BDH1 (3-hydroxybutyrate dehydrogenase 1)
- S100A8 (S100 calcium binding protein A8)
- PRR7 (proline rich 7, synaptic)
- CXCL12 (C-X-C motif chemokine ligand 12)
- PXMP2 (peroxisomal membrane protein 2)
- SEPTIN9 (septin 9)
- LMO4 (LIM domain only 4)
- HOXC10 (homeobox C10)
- MAPKAPK5 (MAPK activated protein kinase 5)
- CCND2 (cyclin D2)
- JMJD6 (jumonji domain containing 6, arginine demethylase and lysine hydroxylase)
- PLCXD1 (phosphatidylinositol specific phospholipase C X domain containing 1)
- VGLL4 (vestigial like family member 4)

Set: LJP009 MCF7 24H-PF 573228-10
